Organism: Homo sapiens
Source: Enrichr library Proteomics Drug Atlas 2023
Set type: proteins whose abundance changes after treatment with a compound
Resource: https://www.nature.com/articles/s41587-022-01539-0

Up-regulated or higher (147):
ABHD18, ACP6, ADAM19, AGAP1, ALKBH7, ARHGEF28, ATG4A, ATM, BACE2, BORCS6, CACUL1, CADPS2, CCDC112, CCM2, CDC25A, CDC42SE2, CDCA4, CEP57, CNPY3, COBL, COL12A1, COL18A1, COX18, COX5B, CPA4,
DEGS1, DNAH1, DYNLRB1, ELK1, EPHA1, ETS1, EWSR1, F8, F8A1, FAT1, FAT3, FRY, GABPB2, GAMT, GAPDH, GEN1, GOLM1, GREB1, GRHL1, GRK5, GUK1, HAUS4, HEXD, HGH1, HIKESHI,
HINT3, HSPA12B, HYLS1, ICOSLG, IL17RB, IMMT, IREB2, IRF2, IVNS1ABP, KAT14, KIAA0825, KIF3C, KMT2E, KRT222, LRRC45, LRRC58, MAD2L1, MAP3K20, MB21D2, MIF4GD, MLH3, MRPL34, MRPL52, MTMR4, MTX2,
MYT1, NCOR1, NCS1, NDRG2, NDST1, NEIL3, NFIC, NMRAL1, NPHP4, NQO1, OTUD3, OTULINL, PAFAH1B2, PARD6G, PEX5, PGS1, PIGO, PIK3C2B, PKP2, PLCL2, PLK2, POLR2K, PPARD, R3HDM1, RAD23B,
RASSF7, RBM23, RELT, RETREG3, RFFL, RGP1, RHBDD1, RNASEH2A, RPS12, S100PBP, SEC14L1, SENP8, SGTA, SH3YL1, SIGIRR, SLCO4A1, SNTA1, SOX12, SP100, SPIRE1, SULT1A1, SYN2, TFPI, TIMM10, TMC7,
TMEM109, TMEM134, TMEM259, TMEM67, TMLHE, TNFRSF1A, TOP3A, TPM1, TSR2, TUBGCP6, TXNL4B, UBTD2, USP31, USP45, VAPA, WIPI1, ZBTB5, ZKSCAN4, ZNF428, ZNF654, ZNF729, ZRSR2

Down-regulated or lower (145):
CST3, PLD6, RAP1GAP, BTBD9, ZNF581, EVI5L, ANKRD22, CEP295, STYK1, ZNF865, SEMA3C, ZNF189, APOBEC3D, PRELID3B, ATG14, LOXL2, PARP8, WDFY3, NTHL1, TCF7L2, FAM177A1, SETMAR, SDE2, CDKN1B, LTBP1,
IRAK2, ABCB4, TIMM8B, FOXJ2, IFIT3, JCAD, TSTD2, BAHCC1, SLC2A3, MMACHC, SNX19, TANGO2, SLC35B3, ZFP62, VIM, SGSM1, SLC43A2, NCSTN, RXRB, MRC2, YPEL5, GAB1, PLXNB1, CRLF1, TNS2,
RGN, NOL3, UBL7, RNF19B, ZNF827, FTH1, ITM2C, DAAM1, PTOV1, ZBTB48, AZGP1, MTFR1L, SVBP, MUTYH, FLYWCH1, PCBD1, PRXL2A, ARHGEF4, KLF3, CIC, TFAP4, CMC2, RNASE4, TRAF3IP2, CISD1,
ACVR1B, GLRX, KBTBD11, S100A14, FAM117B, DDX11, CIAO3, CABLES1, DNASE2, HLA-E, OTUD5, ZNF511, STK17A, CALCOCO1, DAP, MVB12B, CLASP2, NAV2, MEX3C, PPP1R11, ELL2, TRIM38, ACSL6, FADS1, MYADM,
PLAUR, ZNF888, ZNF446, FUNDC1, OPA3, TGFBR1, TMEM231, VEZT, TPST2, NKTR, SHFL, DNAJC25, ZBTB17, NR1D2, STYX, NR4A1, DTD2, TGFB1I1, RAB24, NHEJ1, TPK1, SERGEF, TSC22D4, ARHGEF35, SMARCD3,
TP53, AGRN, ARSB, FURIN, KLHDC3, RASSF8, TTLL4, ELOVL6, TAF11, COA6, ADAT3, GPAT3, PCLO, FER1L5, ZNF451, SLC26A6, FBXL2, TBC1D14, ADGRG1, OPHN1

Set: Trihydroxyisoflavone
